Set: BRD-K51522005
Species: Homo sapiens
Database: Harmonizome dataset LINCS L1000 CMAP Chemical Perturbation Consensus Signatures
Set type: small molecule perturbation
Association: gene-small molecule associations by differential expression of gene following small molecule perturbation
Measurement: gene expression by L1000 assay

Increased expression (79):
- COL4A6 (collagen type IV alpha 6 chain)
- OTULINL (OTU deubiquitinase with linear linkage specificity like)
- CCDC181 (coiled-coil domain containing 181)
- PRKG1 (protein kinase cGMP-dependent 1)
- GPRC5C (G protein-coupled receptor class C group 5 member C)
- MAP9 (microtubule associated protein 9)
- FRZB (frizzled related protein)
- PTGER3 (prostaglandin E receptor 3)
- ELAVL2 (ELAV like RNA binding protein 2)
- COL4A5 (collagen type IV alpha 5 chain)
- SCN7A (sodium voltage-gated channel alpha subunit 7)
- KIF15 (kinesin family member 15)
- CADPS (calcium dependent secretion activator)
- DENND1A (DENN domain containing 1A)
- LRPPRC (leucine rich pentatricopeptide repeat containing)
- TRMT112 (tRNA methyltransferase activator subunit 11-2)
- POU4F2 (POU class 4 homeobox 2)
- DENND3 (DENN domain containing 3)
- CXCL9 (C-X-C motif chemokine ligand 9)
- FGL2 (fibrinogen like 2)
- NEUROD1 (neuronal differentiation 1)
- SSTR2 (somatostatin receptor 2)
- IFNA5 (interferon alpha 5)
- CACNA1G (calcium voltage-gated channel subunit alpha1 G)
- MPHOSPH8 (M-phase phosphoprotein 8)
- LSAMP (limbic system associated membrane protein)
- CRYBA2 (crystallin beta A2)
- PSMB2 (proteasome 20S subunit beta 2)
- TSPAN15 (tetraspanin 15)
- DZIP1 (DAZ interacting zinc finger protein 1)
- NKX2-2 (NK2 homeobox 2)
- FCGR2A (Fc gamma receptor IIa)
- CLGN (calmegin)
- SLC25A31 (solute carrier family 25 member 31)
- PLAU (plasminogen activator, urokinase)
- NAALAD2 (N-acetylated alpha-linked acidic dipeptidase 2)
- CDA (cytidine deaminase)
- EDNRA (endothelin receptor type A)
- PDE6H (phosphodiesterase 6H)
- CD8A (CD8 subunit alpha)
- KIF1A (kinesin family member 1A)
- SEMA4G (semaphorin 4G)
- NHLH2 (nescient helix-loop-helix 2)
- PLCXD1 (phosphatidylinositol specific phospholipase C X domain containing 1)
- BPHL (biphenyl hydrolase like)
- OR7E14P (olfactory receptor family 7 subfamily E member 14 pseudogene)
- TBX5 (T-box transcription factor 5)
- AOC3 (amine oxidase copper containing 3)
- CXCL11 (C-X-C motif chemokine ligand 11)
- HNRNPA3 (heterogeneous nuclear ribonucleoprotein A3)
- NLGN4Y (neuroligin 4 Y-linked)
- F2RL2 (coagulation factor II thrombin receptor like 2)
- EIF2B1 (eukaryotic translation initiation factor 2B subunit alpha)
- KLHL23 (kelch like family member 23)
- MSX2 (msh homeobox 2)
- SLC44A1 (solute carrier family 44 member 1)
- USH2A (usherin)
- CLMN (calmin)
- SCN11A (sodium voltage-gated channel alpha subunit 11)
- CALCB (calcitonin related polypeptide beta)
- ZFP69B (ZFP69 zinc finger protein B)
- PCSK2 (proprotein convertase subtilisin/kexin type 2)
- AHNAK2 (AHNAK nucleoprotein 2)
- ADGB (androglobin)
- GEMIN4 (gem nuclear organelle associated protein 4)
- MISP (mitotic spindle positioning)
- ST8SIA3 (ST8 alpha-N-acetyl-neuraminide alpha-2,8-sialyltransferase 3)
- CYRIA (CYFIP related Rac1 interactor A)
- SLC22A4 (solute carrier family 22 member 4)
- NOX3 (NADPH oxidase 3)
- ZNF682 (zinc finger protein 682)
- TRPV1 (transient receptor potential cation channel subfamily V member 1)
- ATP2A3 (ATPase sarcoplasmic/endoplasmic reticulum Ca2+ transporting 3)
- RPE65 (retinoid isomerohydrolase RPE65)
- CNOT9 (CCR4-NOT transcription complex subunit 9)
- KIAA0408 (KIAA0408)
- PPIG (peptidylprolyl isomerase G)
- FBXO22 (F-box protein 22)
- ABCC3 (ATP binding cassette subfamily C member 3)

Decreased expression (77):
- CCL15 (C-C motif chemokine ligand 15)
- TRPV2 (transient receptor potential cation channel subfamily V member 2)
- SGK1 (serum/glucocorticoid regulated kinase 1)
- MTMR1 (myotubularin related protein 1)
- TAFAZZIN (tafazzin, phospholipid-lysophospholipid transacylase)
- SLC25A14 (solute carrier family 25 member 14)
- PRDM11 (PR/SET domain 11)
- TESPA1 (thymocyte expressed, positive selection associated 1)
- LYZL6 (lysozyme like 6)
- ZDHHC6 (zDHHC palmitoyltransferase 6)
- STEAP1B (STEAP family member 1B)
- CTNNA2 (catenin alpha 2)
- EGFL7 (EGF like domain multiple 7)
- ADAMTS1 (ADAM metallopeptidase with thrombospondin type 1 motif 1)
- GBX1 (gastrulation brain homeobox 1)
- IRAK4 (interleukin 1 receptor associated kinase 4)
- PARP2 (poly(ADP-ribose) polymerase 2)
- GAD2 (glutamate decarboxylase 2)
- SPEN (spen family transcriptional repressor)
- CASP2 (caspase 2)
- AVPR1B (arginine vasopressin receptor 1B)
- TNRC6B (trinucleotide repeat containing adaptor 6B)
- DYNC1I1 (dynein cytoplasmic 1 intermediate chain 1)
- CPB1 (carboxypeptidase B1)
- TFDP3 (transcription factor Dp family member 3)
- SLC30A3 (solute carrier family 30 member 3)
- RGS14 (regulator of G protein signaling 14)
- MAP7 (microtubule associated protein 7)
- PERP (p53 apoptosis effector related to PMP22)
- SHOX (SHOX homeobox)
- ROBO4 (roundabout guidance receptor 4)
- QPCT (glutaminyl-peptide cyclotransferase)
- TCEA2 (transcription elongation factor A2)
- PLCB1 (phospholipase C beta 1)
- METTL17 (methyltransferase like 17)
- DLX5 (distal-less homeobox 5)
- SHFL (shiftless antiviral inhibitor of ribosomal frameshifting)
- CRYM (crystallin mu)
- DAB2 (DAB adaptor protein 2)
- FCAR (Fc alpha receptor)
- CDH22 (cadherin 22)
- FARP1 (FERM, ARH/RhoGEF and pleckstrin domain protein 1)
- TPD52L1 (TPD52 like 1)
- PLS3 (plastin 3)
- PIK3R1 (phosphoinositide-3-kinase regulatory subunit 1)
- SSTR3 (somatostatin receptor 3)
- INE1 (inactivation escape 1)
- APOLD1 (apolipoprotein L domain containing 1)
- G6PC2 (glucose-6-phosphatase catalytic subunit 2)
- PTCH2 (patched 2)
- NXT2 (nuclear transport factor 2 like export factor 2)
- IRF6 (interferon regulatory factor 6)
- THRA (thyroid hormone receptor alpha)
- MCCC2 (methylcrotonyl-CoA carboxylase subunit 2)
- ODAD2 (outer dynein arm docking complex subunit 2)
- SHC3 (SHC adaptor protein 3)
- SLC39A2 (solute carrier family 39 member 2)
- TINAGL1 (tubulointerstitial nephritis antigen like 1)
- DRD2 (dopamine receptor D2)
- ANO3 (anoctamin 3)
- CHRNA2 (cholinergic receptor nicotinic alpha 2 subunit)
- CAV3 (caveolin 3)
- HMGXB3 (HMG-box containing 3)
- SPTB (spectrin beta, erythrocytic)
- MRTFB (myocardin related transcription factor B)
- EDAR (ectodysplasin A receptor)
- TRIM5 (tripartite motif containing 5)
- RAPGEFL1 (Rap guanine nucleotide exchange factor like 1)
- APPBP2 (amyloid beta precursor protein binding protein 2)
- ZNF365 (zinc finger protein 365)
- ADAMTS2 (ADAM metallopeptidase with thrombospondin type 1 motif 2)
- ETNPPL (ethanolamine-phosphate phospho-lyase)
- SLC5A5 (solute carrier family 5 member 5)
- MAGEA11 (MAGE family member A11)
- TOX4 (TOX high mobility group box family member 4)
- PIK3CA (phosphatidylinositol-4,5-bisphosphate 3-kinase catalytic subunit alpha)
- KRAS (KRas proto-oncogene, GTPase)
